# trimethobenzamide-4180

Organism: Homo sapiens
Source: Harmonizome dataset CMAP Signatures of Differentially Expressed Genes for Small Molecules
Set type: small molecule perturbation
Association: gene-small molecule associations by differential expression of gene following small molecule perturbation
Measurement: gene expression by microarray

Increased expression (98):
GM2A, OMD, KLRC4, KRT17, ERG28, STAT4, MR1, DRC11, DMP1, AK1, CNPY4, XYLB, CYP4F8, SKP2, LYL1, DPF1, LCOR, DGAT1, HEPH, H4C1, POFUT1, HP1BP3, TNK2, ADAM8, SP4,
SOX21, SAYSD1, NTRK2, ZBTB33, GSK3A, NCKIPSD, NIPAL3, CEP112, RRBP1, CTRC, PRB1, VSX1, ABI2, COL6A3, ABCC3, ZNF155, MED16, CCKAR, DMPK, FLOT1, CEP295, RB1, ADCY10, PID1, CFDP1,
IFIT1, ATP6AP2, TRIM38, KMT2A, FAAH, GRM7, PPIL2, APBA1, BRF1, USP2, ITIH5, RAB3A, KRT23, ADGRE3, LMX1B, GRK5, ATP2B4, ZNF711, BAIAP3, DLX2, KLF6, CHI3L1, STS, PTGDS, CD248,
PRKG2, LAT2, CD160, KIR2DS1, SLC11A1, ACAA2, GULP1, GPC3, CASP10, AKAP7, GALR3, CTSZ, OR1G1, NAALAD2, MICAL2, RUNDC3A, TCL6, CCDC134, FHL1, ADAM22, TRPM1, RAPGEF5, DOK4

Decreased expression (98):
ADAMTS5, ADCY6, ADGRE1, AHDC1, AP1S1, ARC, ARHGAP4, ARHGEF17, C22orf46P, C3AR1, CACNA2D2, CDH18, CFHR4, CHRNA6, CIC, COQ8B, CPB1, CPB2, CRY2, CST6, CTSO, DLK2, DNMT3A, DOK5, ELSPBP1,
ENO3, ERCC2, ERN2, ETNK2, FADS2, FAM30A, FBXW4P1, FGF16, FLJ22184, FOXI1, GLRA1, GMPR, GPR143, GPR63, HCAR3, HOXC8, IFNA17, IL2, IL2RG, KBTBD11, KLRG1, LOC100286895, LOXL3, MAST3, MINAR1,
MRPL41, MRPL52, MTCP1, N4BP2L2-IT2, NAA80, NDOR1, NIPSNAP3B, NOD1, NPY6RP, NUDT18, NYNRIN, OVGP1, PGGHG, PHC1, PLA2G2A, PLA2G3, PLCD1, PTPRM, RASIP1, RNF39, S100A9, SAMD9, SCG2, SCN1B, SDC3,
SEMA7A, SERPINF1, SIX1, SLC12A6, SLC16A4, SLC1A2, SLC66A1, SSTR4, STX1A, TAS2R4, TFAP4, THAP9, TMCC2, TMLHE, TRAPPC14, TRMT44, TRPM2, TSPYL2, UPK3B, VN1R1, XDH, ZNF484, ZSCAN2
